# Pyruvate M2 Pkm2 Pathogenicity GSE139378 1

Organism: Mus musculus
Source: Enrichr library RNAseq Automatic GEO Signatures Mouse
Set type: genes differentially expressed between conditions of a GEO RNA-seq study

Up-regulated or higher (250):
9930111J21Rik1, Abhd16a, Acot2, Add3, Akap8, Alkbh4, Ankrd10, Antxr2, Ap5z1, Apol9b, Arfrp1, Arhgap1, Arhgap45, Armc5, Atp1b3, Atp6v0a2, Atxn7l3b, Bambi-ps1, Bin1, Btbd6, Btg2, Cbfa2t3, Cd177, Cd1d1, Cd209a,
Cd247, Cd55, Cdc42se1, Cdipt, Ces2c, Chmp1b, Cirbp, Clcn4, Cnga1, Cog8, Commd8, Cr1l, Creb3, Crlf3, Csf1r, Cstf2t, Ctdp1, Cxcr3, Cxxc1, Cyb561d1, Cyp4f18, Ddx5, Dgka, Dhrs4, Dipk1a,
Dnajb9, Dnajc14, Dock2, Dusp1, Dusp10, Dyrk2, Elane, Elf2, Epc1, Esco1, F2rl1, Fam78a, Fgd3, Flna, Fmo1, Frat1, Frmd8, Gfi1b, Gimap9, GM10719, Gm15280, Gm20605, Gps2, H3f3b, Hnrnpf,
Hsdl1, Icam2, Id2, Ifi209, Ighm, Ighv1-12, Ighv1-18, Ighv1-19, Ighv1-50, Ighv1-53, Ighv1-55, Ighv1-61, Ighv1-72, Ighv1-74, Ighv1-80, Ighv1-81, Ighv1-9, Ighv10-1, Ighv14-3, Ighv14-4, Ighv5-16, Ighv5-17, Ighv6-3, Ighv7-1, Ighv9-1,
Ighv9-2, Ighv9-3, Igkc, Igkj2, Igkv1-110, Igkv1-117, Igkv1-99, Igkv10-94, Igkv10-96, Igkv13-85, Igkv14-126, Igkv16-104, Igkv3-12, Igkv3-5, Igkv4-50, Igkv4-53, Igkv4-55, Igkv4-57, Igkv4-61, Igkv4-68, Igkv4-70, Igkv4-74, Igkv5-39, Igkv5-48, Igkv6-32,
Igkv8-16, Igkv8-19, Igkv8-24, Igkv8-30, Iglc2, Iglc3, Iglv3, Ikbke, Il16, Il17ra, Il6ra, Itga4, Jak1, Klf13, Klf3, Klf6, Kmt2d, Kmt5b, Lats2, Lcmt2, Ldlrap1, Leng9, Lipa, Lpar6, Mfap1b,
Mgat2, Mpo, Myh9, Myl12b, Nacc2, Nfkbid, Cnp, Nrbp1, Nxf1, Orai2, Otulinl, Pbxip1, Pea15a, Pecam1, Peli1, Phf1, Phf20l1, Pknox1, Pmm2, Pofut4, Ppm1h, Ppp1r15a, Prex1, Prkag1, Prkd2,
Prkd3, Prps1l3, Ptp4a1, Ptpre, Qpct, Rab11b, Rab3ip, Rasa3, Rasal3, Rasgrp2, Rgmb, Rgs2, Rnf167, RP23-385G14.1, Rrad, S1pr1, S1pr4, Samd9l, Saraf, Scml4, Selenop, Selenow, Sgk3, Sgms1, Shld1,
Sirpa, Sirt7, Slc10a3, Slc12a7, Slc22a3, Slc25a45, Slc28a2, Slc39a3, Slfn1, Slfn2, Smad7, Smarca2, Snapc5, Snrk, Snx17, Srsf6, Ssbp3, Stk17b, Stk38, Sumf1, Sun2, Taf7, Tcf7, Tcp11l2, Tgfbr2,
Tmem185b, Tmem9b, Tnfaip3, Tnrc6c, Traf3ip3, Trbv13-2, Trib2, Trim12a, Trim26, Trim65, Tspyl1, Ttc7, Ttpal, Ubash3a, Ube2d1, Ube2d2a, Vipr1, Vrk3, Vsir, Washc2, Wbp1l, Ywhab, Zfp36l2, Zfp386, Zfp652

Down-regulated or lower (250):
Spc25, Nsd2, Ptprs, Zfp609, Ero1a, BC030867, Pimreg, Maged2, Pole, Prr11, St6galnac6, Gzmb, Pclaf, Cd200, Cpd, Gm12671, Fam162a, Txn1, Ccdc50, Syne3, Rab34, Bub1, Kpna2, Scpep1, Polk,
Cdca2, Slc25a4, Slc25a1, Phlda3, Abi2, Aurkb, Aldoa, Cdc45, Rad51, Slc9a5, Blm, Gapdh, Bsg, Topbp1, Acsl4, Fdps, Cdk1, Socs2, Aurka, Hmgcs1, Psat1, Smc2, Ncs1, Kif4, Scarb1,
D16Ertd472e, Bora, Scd2, Ptger2, Pcx, Pck2, P4ha2, Mcm10, Tacc3, Pgam1, Rad54l, Bub1b, Racgap1, Prc1, Cenpi, Tbkbp1, Slco4a1, Hnrnpul1, Eif4enif1, Ajuba, Foxm1, Cdca3, Rtkn, Stil, Afdn,
Arhgef9, Mis18bp1, Hnrnpa1, Kif15, Atad5, Gnpnat1, Mrpl45, Nek2, Hmgcr, Sap30, Serpinb6b, Kif2c, Prrc1, Guca1a, Psrc1, Tpi1, Siva1, Nlgn2, Atp5if1, Idi1, Parpbp, Slc2a3, Ezh2, Dtl, Ncapg2,
Gbp5, Espl1, Msmo1, Ccdc34, Sgo2a, Tgm1, Shcbp1, Ccnb2, Troap, Ska3, Lonp1, Kif11, Bcat1, Abhd4, Serpine2, Arhgap19, Cdca5, Rad51ap1, Mybl2, Irf8, Plp2, Ifitm2, Zmat3, Pycr1, Fignl1,
Ipo5, Bnip3, Asf1b, Tube1, Cenpe, Ncapd2, Cep55, Gale, Ergic1, Akr1b8, Esco2, Mad2l1, Melk, Gins2, Batf3, Aplp1, Aaas, Anxa2, Ncapg, Asns, Prelid2, Gm10359, Ctc1, Mki67, Knstrn,
Rrm1, Pbk, Slc16a1, Pfkp, Cks1b, Cish, Cit, Plxnb2, Cip2a, Kif18b, Phf10, Aspm, Hk2, Kif22, Stard4, Spc24, Ube2t, Pask, Tk1, Rbpj, Mdfic, Cenpf, Ticrr, Ybx3, Lag3,
Eif4ebp1, Rrm2, Uhrf1, Birc5, Aldoc, Hmmr, Ncaph, Ncf1, Plk1, Pcgf5, Dusp4, Trim24, Adarb1, Lig1, Chaf1a, Eif2s2, Ube2c, Slc7a5, Syce2, Mfsd2a, Vldlr, Pim2, Gtf2e2, Ccnf, Knl1,
Ect2, Kif20a, Cox17, Ckap2l, Dlgap5, Kif23, Cdk6, Kdelr3, Hemk1, Pold1, Hells, C1qtnf12, Gtse1, Spag5, Top2a, Sgo1, Cdc20, Slamf7, Cenpm, Yif1b, Arhgap11a, Chchd10, Gm9531, Garin3, Acat2,
Plk4, Cdca8, Ccna2, Il2ra, Kmt5a, Tspan3, Lta, Nuf2, Fads2, Nusap1, Kif18a, Il24, Ccnb1, Ckap2, Pgk1, Tgm2, Tubb6, Enpp1, Kntc1, Tpx2, Egln3, Mcm3, Fancd2, Cd81, Gfi1

Study: GSE139378
